Organism: Mus musculus
Source: Enrichr library HDSigDB Mouse 2021
Set type: gene signatures collected for Huntington's disease research
Resource: https://www.hdinhd.org/

Genes (1603):
A4gnt, Aar2, Aatk, Abca1, Abca2, Abcb6, Abcc10, Abcd4, Abl1, Ablim1, Acads, Acap2, Ackr3, Acox3, Acrv1, Acsl1, Actl6a, Actr8, Acvr1b, Adam17, Adam21, Adamdec1, Adamts9, Adap1, Adarb2,
Adcy2, Adcy3, Adcy7, Add3, Adgra3, Adgrg1, Adgrg2, Adipoq, Aebp1, Aff1, Afm, Agfg2, Agmat, Ago1, Agpat2, Agrn, Ahctf1, Aimp2, Ak1, Ak2, Akap1, Akap13, Akap8l, Akap9, Akt3,
Aldh1a2, Aldh3a2, Alg11, Alms1, Amotl2, Ampd3, Anapc2, Angpt1, Angptl2, Anp32b, Anxa1, Anxa2, Aoc2, Aopep, Ap1b1, Ap3s2, Ap5s1, Apba3, Aplnr, Apobec1, Apoc1, Apoc2l, Apoc4, App, Aptx,
Aqp1, Aqp6, Arap1, Arap2, Arfgap1, Arfgap2, Arg2, Arhgap1, Arhgap17, Arhgap26, Arhgap6, Arhgef10, Arhgef15, Arhgef16, Arhgef18, Arid1a, Arid4a, Arid4b, Arih2, Armc8, Arpc1b, Arpc4, Arpin, Asah1, Asap3,
Asb1, Asb9, Ascl1, Atf5, Atg3, Atg4b, Atp10d, Atp6v1d, Atp7a, Atp8b1, Atrip, Aven, Avpr1a, Azgp1, B4galt2, Bach2, Bad, Bag1, Banp, Baz1a, Baz2a, Baz2b, Bcam, Bcan, Bcat2,
Bcl2, Bcl2l2, Bcl6, Best1, Bfar, Bglap2, Bgn, Bhmt2, Bin1, Bin3, Birc2, Bmp10, Bmp2k, Bmpr1a, Brap, Brca1, Brd1, Brd2, Brd3, Brd4, Brpf1, Brs3, Btg2, Btg3, Btrc,
C4b, C7, Cacfd1, Cacna1a, Cacna1g, Cald1, Calml4, Cant1, Capn15, Capn3, Carm1, Casc3, Cask, Caskin2, Casp3, Casp4, Casp6, Casp9, Cast, Cavin1, Cbfb, Cblb, Ccdc22, Ccdc59, Ccdc69,
Ccdc9, Cchcr1, Ccnd3, Ccni, Ccr10, Ccz1, Cd163, Cd164, Cd22, Cd248, Cd2bp2, Cd37, Cd44, Cd84, Cd86, Cdc14a, Cdc16, Cdc25b, Cdc34, Cdc42ep4, Cdc5lrt1, Cdc6, Cdh4, Cdip1, Cdipt,
Cdk10, Cdk11b, Cdk12, Cdk13, Cdk2, Cdk2ap1rt, Cdkn1c, Cdkn2c, Cdr2l, Ceacam2, Cebpa, Cebpd, Cenpb, Cep350, Cers1, Cfap410, Cfhr1, Cflar, Cggbp1, Ch25h, Chd1, Chd2, Chfr, Chmp1a, Chrna10,
Chrna6, Chst3, Cib1, Ciz1, Ckap4, Clasrp, Cldn18, Cldn5, Clec2f, Clec7a, Clic1, Clip2, Clu, Cmtm6, Cnot2, Cnp, Cnpy3, Coasy, Cog2, Cog4, Col18a1, Col1a2, Col4a3, Col4a5, Col6a2,
Col6a3, Col7a1, Col8a2, Colgalt2, Comt, Copb1, Coq7, Coq8a, Cotl1, Cox20, Cpm, Cpne3, Cpq, Cpsf1, Cpt1b, Cpt2, Cradd, Creb3, Crebbp, Crhbp, Crkl, Crlf1, Crybg1, Csde1, Csf1,
Csk, Csnk1a1, Csnk1e, Csnk2a2, Csrp2, Ctbp1, Ctbp2, Ctbs, Ctdsp1, Ctdsp2, Ctdspl, Ctnna1, Ctnnbl1, Ctns, Ctps2, Ctrc, Ctrl, Ctsb, Ctsh, Ctsl, Ctss, Cul4a, Cul5, Cux1, Cxcl3,
Cxxc1, Cylc1, Cyp11a1, Cyp39a1, Cyth1, Daam1, Daam2, Dag1, Dao, Dapk2, Dapk3, Dazap1, Dazap2, Dazl, Dbf4, Dcaf7, Dclre1c, Dcn, Dcp1a, Ddr1, Ddr2, Ddx18, Ddx21, Ddx27, Ddx39a,
Ddx42, Ddx6, Defa31, Desi2, Dgcr6, Dgkg, Dhfr, Dhodh, Dhrs9, Diaph2, Dicer1, Dip2a, Dkk3, Dlg5, Dlx4, Dmc1, Dmd, Dmpk, Dmwd, Dnajb2, Dnajc4, Donson, Dpf3, Dph1, Dph5,
Dpysl3, Drd2, Dsc3, Dse, Dsp, Dst, Dtna, Dusp22, Dusp9, Dut, Ece1, Eci1, Ecm2, Edar, Edf1, Ednra, Eef1a1, Eef1d, Eef1g, Efemp1, Efemp2, Efna1, Efs, Egf, Egfl8,
Egfr, Egln2, Ehd1, Eif2ak2, Eif2b5, Eif3b, Eif4b, Eif5, Eif5b, Elac1, Elf2, Elf4, Elk1, Elovl6, Emid1, Eml2, Emp1, Enah, Engase, Entr1, Ep300, Ep400, Epor, Eps8, Eral1,
Erap1, Erbb4, Erbin, Ercc6, Erf, Erlin2, Erp44, Ess2, Evi2, Evi2a, Ewsr1, Exosc2, Exosc8, Exph5, F2r, Fa2h, Fads1, Fads3, Fahd2a, Fam107a, Fam193a, Fam3a, Fam50a, Fance, Fbln1,
Fbn1, Fbn2, Fbxl5, Fbxl7, Fbxo11, Fbxo2, Fbxo9, Fbxw4, Fdft1, Fdps, Fez1, Fez2, Fgf1, Fgf18, Fgfr1, Fgfr3, Fgl1, Ficd, Fkbp8, Flii, Flna, Flnc, Fmo2, Fnbp1, Folh1,
Foxj2, Foxn3, Foxo1, Foxo3, Frat1, Frat2, Fstl3, Fth1, Fut2b, Fxr1, Fyco1, Fyn, Fzd10, Fzr1, G6pc2, Gab2, Gabrq, Gadd45b, Gadd45g, Gak, Gal3st1, Galnt1, Galnt10, Galnt13, Galnt6,
Gamt, Gas1, Gas2l1, Gast, Gbp2b, Gcc1, Gcfc2, Gclc, Gdf1, Gdf9, Gem, Gfap, Gfpt2, Gga1, Gga2, Ggcx, Ggps1, Ggt1, Gimap3, Gipc1, Gja1, Gjb1, Glce, Gli2, Glra3,
Gmeb2, Gmfb, Gmnn, Gmpr, Gmps, Gna12, Gnai3, Gnaz, Gng12, Golga1, Golga3, Golga4, Golgb1, Golim4, Gosr1, Gosr2, Gpc4, Gpm6b, Gpr107, Gpr162, Gpr4, Gpr65, Gprc5b, Gpsm3, Gpx3,
Grb10, Grk5, Grk6, Grm6, Gsk3b, Gstm2, Gstm4, Gstm7, Gstt2, Gtf2h1, Gtf2h3, Gtf2i, Gtf3c1, Gtf3c2, Gtpbp1, Gtpbp3, Gtpbp6, Gtpbp8, Gtse1, Gusb, Gypa, H2ac19, H2aj, H2ax, H2az2,
H2bc12, H2bc14, H2bc15, H2bc21, H2bc6, H4c14, H4c2, H4c6, Hadha, Hao2, Hapln2, Haus7, Hbegf, Hbp1, Hdac1, Hdac4, Hdac7, Hdgf, Helz, Heph, Herc6, Hes1, Hfe, Hgf, Hip1r,
Hipk2, Hlcs, Hmbs, Hmces, Hmg20b, Hmgb3, Hmgcl, Hmgn3, Hmgxb4, Hmox1, Hnrnpa1, Hnrnph3, Hnrnpm, Hnrnpul1, Homer3, Hoxb5, Hoxc4, Hrh4, Hs1bp3, Hs2st1, Hsbp1, Hsd17b7, Hsp90aa1, Hspb2, Hspb8,
Hspbap1, Htatip2, Htra2, Icam1, Id3, Id4, Idh2, Ier2, Ifitm1, Ifitm2, Ifna14, Ifng, Ifrd1, Ifrd2, Ift74, Igf1r, Igfbp5, Igsf6, Ikzf4, Il10ra, Il10rb, Il13ra1, Il15, Il17ra, Il18,
Il1a, Il1r1, Il1rapl1, Il22ra1, Il2rg, Il6, Il6st, Ilkap, Ing2, Ing3, Ing4, Inpp1, Inpp5k, Inppl1, Insig1, Insr, Ipp, Iqgap1, Iqgap2, Irak1, Irak4, Irf3, Irf7, Irs2, Islr,
Itga1, Itga10, Itga6, Itga7, Itgb1bp1, Itgb4, Itgb5, Itgb8, Itih4, Itpk1, Itpkb, Itpkc, Itprid2, Itsn1, Jade1, Jak3, Jmjd6, Jpt2, Jrk, Jun, Jund, Kat2b, Kat6a, Kat6b, Kbtbd2,
Kcna6, Kcnj14, Kcnj15, Kcnk10, Kcnk5, Kcnmb4, Kcnn3, Kdm2a, Kdm3a, Kdm5a, Kdm6a, Kdsr, Khdrbs1, Khsrp, Kif13b, Kif14, Kif2c, Kif3b, Kif5b, Klf1, Klf2, Klf5, Klf7, Klf9, Klhl20,
Klk13, Kmt2a, Kpna1, Kpna6, Kpnb1, Ktn1, Lama2, Lama4, Lamc1, Lamp1, Larp4, Larp7-ps, Lat2, Lats1, Ldlr, Ldlrad4, Ldlrap1, Lef1, Lgals3bp, Lgals9, Lgr5, Lhx3, Lifr, Lilra5, Limd1,
Limk2, Lipg, Litaf, Llgl2, Lmbr1l, Lmna, Lmnb1, Lonp1, Lpar4, Lpin1, Lpl, Lpp, Lrch4, Lrp10, Lrp4, Lrp6, Lrrc1, Lrrfip1, Lrrfip2, Lsm14a, Lsm5, Lss, Ltbp2, Ltbp3, Luc7l2,
Luc7l3, Lyst, Lztr1, Mab21l2, Macf1, Macrod1, Madcam1, Mafb, Maff, Mafg, Mageb4, Malt1, Man1b1, Man2a2, Man2b1, Map2k2, Map2k3, Map2k7, Map3k11, Map3k14, Map3k3, Map4, Map7, Mapk1, Mapk12,
Mapkapk2, Marchf6, Mark3, Masp1, Mast2, Mat2a, Matn2, Max, Maz, Mb, Mbd3, Mbp, Mc1r, Mcl1, Mcm7, Med1, Med13, Med22, Med24, Med6, Met, Mgat1, Mia2, Mid1, Mitf,
Mknk2, Mkrn1, Mlana, Mlc1, Mmp12, Mmp16, Mmp2, Mob1a, Mocos, Mphosph8, Mpst, Mr1, Mras, Mrc2, Mrgbp, Mrm3, Mrpl57, Msh4, Msx1, Mta1, Mtf1, Mthfs, Mtif2, Mtmr11, Mtus1,
Muc1, Muc3a, Mutyh, Mvk, Mx2, Mxd4, Mxi1, Mybl1, Mybpc1, Mycn, Myl4, Mylk, Myo10, Myo15b, Myo18a, Myo1a, Myo1c, Myo1e, Myo5c, Myo6, Myo9b, Myom1, Myot, Myrf, Myzap,
Mzf1, N4bp1, Naa10, Nadk, Naga, Nampt, Nap1l1, Nap1l4, Nav2, Nbas, Ncam1, Ncapd2, Ncapg, Nck1, Ncoa3, Ncor2, Ncstn, Nde1, Ndst1, Nebl, Neil1, Nek1, Nek7, Nek9, Nelfa,
Nenf, Neu3, Nfasc, Nfatc1, Nfatc3, Nfe2l1, Nfe2l3, Nfib, Nfic, Nfkb1, Nfkbia, Nfx1, Ngdn, Nid1, Nipbl, Nkiras2, Nktr, Nmb, Nme3, Nme4, Nnmt, Noct, Nolc1, Nono, Nop14,
Nop2, Nop53, Nop56, Nosip, Notch4, Npas3, Npc1, Nprl3, Nptxr, Nqo1, Nr1d1, Nr2f1, Nr2f2, Nr2f6, Nr4a3, Nrp2, Nrxn2, Nsdhl, Nt5c, Ntrk3, Nucks1, Nudc, Nufip1, Numa1, Numb,
Nup160, Nup205, Nup214, Nup43, Nup98, Nyx, Odc1, Ofd1, Ogdh, Ogg1, Ophn1, Os9, Osbpl11, Oser1, Osgin2, Ovca2, P2rx5, Pabpc1, Pabpn1, Pacsin2, Pah, Pak2, Pak4, Palld, Pappa2,
Pard3, Patz1, Pawr, Pax6, Pbp2, Pbrm1, Pbx2, Pbxip1, Pcdh11x, Pcdh17, Pcdh9, Pcm1, Pcsk5, Pdcd4, Pdcl, Pde3a, Pde4c, Pde4d, Pdgfb, Pdgfrb, Pdia4, Pdlim2, Pdlim3, Pdlim4, Pdpn,
Pdss1, Pdss2, Pecam1, Pelp1, Per1, Per2, Pfkfb3, Pgap6, Pgc, Pgls, Pgm3, Phc2, Phf1, Phf10, Phf20, Phf21a, Phka2, Phlda2, Phlda3, Pi4k2a, Pi4kb, Pias4, Pibf1, Pick1, Pidd1,
Piga, Pik3c2b, Pik3c3, Pilrb2, Pim1, Pin4, Pip4k2a, Pip5k1a, Pitpnc1, Pkd1, Pkn1, Pla2g5, Pla2g6, Plag1, Plagl1, Plagl2, Plce1, Plcg2, Plcl1, Pld2, Plec, Plin3, Plod1, Plod2, Plod3,
Plscr3, Plxnb2, Pmf1, Pml, Pnisr, Pnpla6, Pogz, Polh, Polr1b, Polr1c, Polr1d, Polr2h, Polr2m, Polr3c, Polrmt, Pop5, Pou4f2, Ppard, Ppdpf, Ppfia1, Ppfibp2, Ppig, Ppm1b, Ppm1d, Ppm1f,
Ppp1cc, Ppp1r13l, Ppp1r14bl, Ppp1r15a, Ppp1r1a, Ppp1r9a, Ppp2r1b, Ppp2r5d, Ppp6r3, Ppt2, Prcp, Prdm2, Prdx3, Prdx6, Prelp, Prkar2a, Prkd2, Prkx, Prl, Prlr, Prmt2, Prox1, Prpf40a, Prpf4b, Prpf6,
Prpf8, Prrx1, Psd4, Pskh1, Psmc3ip, Psme4, Psmf1, Ptbp1, Ptbp3, Ptch1, Ptcra, Ptdss2, Ptgdr2, Ptgis, Ptgr2, Ptgs1, Pth1r, Ptma, Ptp4a2, Ptp4a3, Ptpa, Ptprf, Ptprh, Ptprk, Pttg1ip,
Pum1, Pura, Pxn, R3hdm1, Rab11b, Rab13, Rab1b, Rab22a, Rab2a, Rab31, Rab3gap1, Rabep1, Rabgap1, Rac1, Rad1, Rad51ap1, Rala, Ralbp1, Ralgds, Ralgps1, Raly, Ramp1, Ranbp3, Rangap1, Rarb,
Rarres2, Rasa4, Rasgrp2, Rasgrp3, Rasl12, Rbbp5, Rbbp6, Rbck1, Rbl1, Rbm10, Rbm15, Rbm3, Rbm38, Rbm4b, Rbm6, Rbm8a2, Rbms1, Rbms2, Rbms3, Rbmx2, Rbpj, Rbpms, Rc3h2, Rcc1l, Rec8,
Reg3b, Reg3g, Repin1, Rer1, Rest, Rfng, Rfx4, Rgn, Rgs12, Rgs16, Rgs9, Rhbdd3, Rheb, Rhobtb3, Rhoq, Rims2, Rin3, Riok3, Rln1, Rnase4, Rnaseh2a, Rnf130, Rnf19a, Rnf216, Rnf24,
Rnf8, Rngtt, Rnpepl1, Ro60, Rock1, Ros1, Rp2, Rpgrip1, Rpl10-ps3, Rpl13, Rpl13a, Rpl18, Rpl27a, Rpl28, Rpl31, Rpl37a, Rpl38, Rpl39, Rpl4, Rpl5, Rplp2-ps1, Rps10, Rps19, Rps28, Rps4x,
Rps6ka1, Rps6ka5, Rragc, Rragd, Rrbp1, Rreb1, Rrp7a, Rsf1, Rufy1, Runx2, Rxrb, Rxrg, Rybp, Ryk, S100a4, Sae1, Safb, Sall2, Sap25, Sap30, Sap30bp, Sart1, Sav1, Saxo6, Scaf4,
Scamp2, Scamp3, Scarb1, Scly, Scrib, Sec11a, Sec14l2, Sec22a, Sec24a, Sec24c, Sec62, Sec63, Selenop, Sell, Sema3b, Sema3c, Sema3f, Sema4c, Sema4f, Sema4g, Senp3, Sephs1, Septin2, Septin6, Septin9,
Serping1, Serpini2, Sertad2, Sertad3, Set, Setd2, Sf3a2, Sf3a3, Sf3b3, Sfn, Sfrp1, Sfrp4, Sfswap, Sftpc, Sfxn3, Sgk1, Sgk2, Sgpl1, Sgta, Sh3bp2, Sh3gl3, Shc1, Shmt2, Shpk, Sinhcaf,
Sirt2, Sirt6, Sirt7, Slamf1, Slc11a1, Slc12a3, Slc12a7, Slc12a9, Slc13a1, Slc14a1, Slc19a1, Slc1a7, Slc22a14, Slc25a1, Slc25a21, Slc25a40, Slc26a1, Slc26a2, Slc29a2, Slc2a1, Slc2a9, Slc33a1, Slc35a2, Slc35a3, Slc35c1,
Slc35f2, Slc38a1, Slc4a4, Slc4a7, Slc6a8, Slc7a5, Slc7a6, Slco3a1, Slk, Smad1, Smad2, Smad4, Smad5, Smarcc1, Smarcc2, Smarcd1, Smc1a, Smc4, Smox, Snai2, Snapc1, Snapc2, Sned1, Snhg20, Snord32a,
Snord33, Snord34, Snrk, Snrnp35, Snrnp70, Snrpn, Snta1, Snx11, Snx16, Snx6, Socs3, Sod2, Sorbs1, Sord, Sox12, Sox13, Sox2, Sox9, Sp100, Sp110, Sp3, Spacdr, Spag1, Spag6l, Spag9,
Sparc, Spen, Sphk1, Spib, Spop, Spsb1, Spsb3, Sptlc2, Sptlc3, Srcap, Srebf1, Srebf2, Srpk2, Srpx, Srrm2, Srrt, Ssbp1, Ssh1, Ssh3, Sspn, Ssr2, St18, St3gal4, St3gal6, St6galnac4,
St8sia1, Stag1, Stag2, Stard3, Stat6, Stau1, Stim1, Stk10, Stk11, Stk38l, Stom, Sumo3, Sun2, Suv39h2, Sycp2, Syf2, Sync, Synm, Tacc1, Taf11, Taf15, Taf5, Tagln, Taok2, Tap1,
Tapbp, Tasor, Tat, Tax1bp3, Tbc1d2, Tbc1d5, Tbl1x, Tbx6, Tbxa2r, Tcf3, Tcf7, Tcf7l1, Tcf7l2, Tcn2, Tcof1, Tdg, Tent5a, Tesl2, Tex264, Tfap2a, Tfe3, Tfeb, Tfec, Tgfb1, Tgfb1i1,
Tgfb2, Tgfbr3, Tgif1, Tgif2, Thoc1, Thoc2l, Thra, Timeless, Timm17a, Timm44, Tiparp, Tjap1, Tjp2, Tle3, Tle4, Tll1, Tlr1, Tm7sf3, Tmbim1, Tmbim6, Tmc6, Tmem265, Tmprss3, Tnc, Tnfaip3,
Tnfaip8, Tnfrsf10b, Tnfrsf11b, Tnfrsf1a, Tnfrsf9, Tnfsf10, Tnip1, Tnn, Tnpo1, Tnpo3, Tns3, Tnxb, Tob2, Tom1, Top3a, Topors, Tpd52, Tpd52l1, Tpd52l2, Tpi1, Tpmt, Tpra1, Tpt1, Tpte, Trak2,
Tram1, Trbc1, Trex1, Trex2, Trib3, Trim10, Trim14, Trim24, Trim26, Trim38, Trim43c, Trim44, Trim68, Triobp, Trip10, Trip4, Trmt1l, Trps1, Trpv1, Tspan2, Tspan31, Tspan32, Tspan5, Tspan6, Tspo,
Tsr3, Tssk2, Ttf1, Ttll3, Ttn, Tuba1a, Tuba1b, Tuba8, Tubd1, Tulp3, Txlna, Txnip, Tyk2, Tymp, U2af2, Ubap2, Ube2c, Ube2l3, Ube2v2, Ube3b, Ubfd1, Ubn1, Ubxn1, Ucn, Ugcg,
Ugt1a1, Ugt1a5, Ugt1a9, Ulk2, Ung, Upf1, Upf3a, Urod, Usf2, Ush1c, Usp1, Usp10, Usp13, Usp19, Usp22, Usp3, Usp33, Usp4, Usp48, Usp7, Uspl1, Ust, Utp14a, Uty, Uvrag,
Vamp3, Vat1, Vcam1, Vcan, Vegfb, Vegfc, Vezf1, Vgll4, Vps11, Vrk2, Vrk3, Was, Wasf2, Wdr45, Wdr6, Wfdc2, Wfs1, Whrn, Wipf2, Wipi2, Wnk1, Wnt7b, Wrn, Wwox, Wwp2,
Wwtr1, Xbp1, Yes1, Yy1, Zbtb10, Zbtb16, Zbtb17, Zbtb20, Zc3h4, Zc3h7b, Zc3hav1, Zdhhc11, Zfand3, Zfhx3, Zfhx4, Zfp36, Zfp36l1, Zfp36l2, Zfp957, Zfpl1, Zhx3, Zic1, Zmiz1, Zmym2, Zmym4,
Zmym5, Zp3, Zrsr2-ps1

Set: Alzheimer Disease Up-Regulated Genes In CA1 Area Of Hippocampus Blalock PMID14769913
Study: PMID:14769913
